Organism: Homo sapiens
Source: Harmonizome dataset CMAP Signatures of Differentially Expressed Genes for Small Molecules
Set type: small molecule perturbation
Association: gene-small molecule associations by differential expression of gene following small molecule perturbation
Measurement: gene expression by microarray

Increased expression (97):
- MTARC2 (mitochondrial amidoxime reducing component 2)
- ATXN1 (ataxin 1)
- SLC48A1 (solute carrier family 48 member 1)
- GLIPR1 (GLI pathogenesis related 1)
- CDC40 (cell division cycle 40)
- ARIH2 (ariadne RBR E3 ubiquitin protein ligase 2)
- SIKE1 (suppressor of IKBKE 1)
- COQ8A (coenzyme Q8A)
- RHOT2 (ras homolog family member T2)
- DPH5 (diphthamide biosynthesis 5)
- STC1 (stanniocalcin 1)
- ID3 (inhibitor of DNA binding 3)
- ZNF75D (zinc finger protein 75D)
- ATP2B1 (ATPase plasma membrane Ca2+ transporting 1)
- DNMBP (dynamin binding protein)
- ANKEF1 (ankyrin repeat and EF-hand domain containing 1)
- UAP1L1 (UDP-N-acetylglucosamine pyrophosphorylase 1 like 1)
- ATM (ATM serine/threonine kinase)
- PLCG2 (phospholipase C gamma 2)
- SEL1L (SEL1L adaptor subunit of SYVN1 ubiquitin ligase)
- ELF4 (E74 like ETS transcription factor 4)
- STK10 (serine/threonine kinase 10)
- SLC37A1 (solute carrier family 37 member 1)
- CPT1A (carnitine palmitoyltransferase 1A)
- POLR3C (RNA polymerase III subunit C)
- STBD1 (starch binding domain 1)
- CYP1A1 (cytochrome P450 family 1 subfamily A member 1)
- ZBTB14 (zinc finger and BTB domain containing 14)
- CYB561 (cytochrome b561)
- PDXK (pyridoxal kinase)
- ACTMAP (actin maturation protease)
- ZYX (zyxin)
- MTA1 (metastasis associated 1)
- UPF1 (UPF1 RNA helicase and ATPase)
- CLEC16A (C-type lectin domain containing 16A)
- VPS35L (VPS35 endosomal protein sorting factor like)
- BCKDHB (branched chain keto acid dehydrogenase E1 subunit beta)
- TMEM39B (transmembrane protein 39B)
- CBFA2T2 (CBFA2/RUNX1 partner transcriptional co-repressor 2)
- HTATIP2 (HIV-1 Tat interactive protein 2)
- CALHM2 (calcium homeostasis modulator family member 2)
- CACNB3 (calcium voltage-gated channel auxiliary subunit beta 3)
- SPTBN1 (spectrin beta, non-erythrocytic 1)
- HMOX2 (heme oxygenase 2)
- JUN (Jun proto-oncogene, AP-1 transcription factor subunit)
- AKAP13 (A-kinase anchoring protein 13)
- ALDH1A3 (aldehyde dehydrogenase 1 family member A3)
- POMZP3 (POM121 and ZP3 fusion)
- RAP1GAP (RAP1 GTPase activating protein)
- CYP1B1 (cytochrome P450 family 1 subfamily B member 1)
- PODXL (podocalyxin like)
- MTHFSD (methenyltetrahydrofolate synthetase domain containing)
- BMP7 (bone morphogenetic protein 7)
- ZNF318 (zinc finger protein 318)
- H2BC8 (H2B clustered histone 8)
- CTTN (cortactin)
- P2RY6 (pyrimidinergic receptor P2Y6)
- KAT5 (lysine acetyltransferase 5)
- ITM2B (integral membrane protein 2B)
- MTCL1 (microtubule crosslinking factor 1)
- LYPLA2 (lysophospholipase 2)
- ZNF580 (zinc finger protein 580)
- NOTCH1 (notch receptor 1)
- NAT9 (N-acetyltransferase 9)
- DCAF15 (DDB1 and CUL4 associated factor 15)
- MECP2 (methyl-CpG binding protein 2)
- UBE2D1 (ubiquitin conjugating enzyme E2 D1)
- HSPA2 (heat shock protein family A (Hsp70) member 2)
- UBAP1 (ubiquitin associated protein 1)
- MED14 (mediator complex subunit 14)
- ZNF574 (zinc finger protein 574)
- ZNF813 (zinc finger protein 813)
- SUGP1 (SURP and G-patch domain containing 1)
- RHOF (ras homolog family member F, filopodia associated)
- FASTK (Fas activated serine/threonine kinase)
- SLC35A2 (solute carrier family 35 member A2)
- PDLIM7 (PDZ and LIM domain 7)
- OSBP (oxysterol binding protein)
- HLA-E (major histocompatibility complex, class I, E)
- THAP1 (THAP domain containing 1)
- GPR19 (G protein-coupled receptor 19)
- TELO2 (telomere maintenance 2)
- FNTB (farnesyltransferase, CAAX box, subunit beta)
- HEMK1 (HemK methyltransferase 1, mitochondrial release factors N(5)-glutamine)
- GSTM1 (glutathione S-transferase mu 1)
- TMEM115 (transmembrane protein 115)
- PRKAR1B (protein kinase cAMP-dependent type I regulatory subunit beta)
- PRUNE1 (prune exopolyphosphatase 1)
- DNAAF2 (dynein axonemal assembly factor 2)
- MXD3 (MAX dimerization protein 3)
- INPP4A (inositol polyphosphate-4-phosphatase type I A)
- SYK (spleen associated tyrosine kinase)
- FPGS (folylpolyglutamate synthase)
- TRAPPC6A (trafficking protein particle complex subunit 6A)
- FKBP2 (FKBP prolyl isomerase 2)
- HSD17B6 (hydroxysteroid 17-beta dehydrogenase 6)
- ABLIM1 (actin binding LIM protein 1)

Decreased expression (100):
- ADIRF (adipogenesis regulatory factor)
- ANKFY1 (ankyrin repeat and FYVE domain containing 1)
- ARHGAP11A (Rho GTPase activating protein 11A)
- ARID4A (AT-rich interaction domain 4A)
- ATAD3A (ATPase family AAA domain containing 3A)
- ATAD5 (ATPase family AAA domain containing 5)
- ATG7 (autophagy related 7)
- ATP11B (ATPase phospholipid transporting 11B (putative))
- AXIN1 (axin 1)
- AZI2 (5-azacytidine induced 2)
- BAP1 (BRCA1 associated deubiquitinase 1)
- BBOF1 (basal body orientation factor 1)
- BCL2L2 (BCL2 like 2)
- BLM (BLM RecQ like helicase)
- CABYR (calcium binding tyrosine phosphorylation regulated)
- CARMIL1 (capping protein regulator and myosin 1 linker 1)
- CBX4 (chromobox 4)
- CCNJ (cyclin J)
- CDK5 (cyclin dependent kinase 5)
- CENPT (centromere protein T)
- CEP83 (centrosomal protein 83)
- CLASRP (CLK4 associating serine/arginine rich protein)
- CLDND1 (claudin domain containing 1)
- CPAP (centrosome assembly and centriole elongation protein)
- CPTP (ceramide-1-phosphate transfer protein)
- CRBN (cereblon)
- CRYL1 (crystallin lambda 1)
- DCAF10 (DDB1 and CUL4 associated factor 10)
- DCP1A (decapping mRNA 1A)
- DCUN1D2 (defective in cullin neddylation 1 domain containing 2)
- DDB1 (damage specific DNA binding protein 1)
- DMTF1 (cyclin D binding myb like transcription factor 1)
- DMXL1 (Dmx like 1)
- DYNC2I1 (dynein 2 intermediate chain 1)
- EDC4 (enhancer of mRNA decapping 4)
- EPPK1 (epiplakin 1)
- FAM30A (family with sequence similarity 30 member A)
- FEM1C (fem-1 homolog C)
- FUT1 (fucosyltransferase 1 (H blood group))
- GAB2 (GRB2 associated binding protein 2)
- GABPB1-IT1 (GABPB1 intronic transcript)
- GLMN (glomulin)
- GMPPA (GDP-mannose pyrophosphorylase A)
- GTF2F2 (general transcription factor IIF subunit 2)
- GTF2H2B (general transcription factor IIH subunit 2B (pseudogene))
- GUSBP3 (GUSB pseudogene 3)
- HMBOX1 (homeobox containing 1)
- HSD17B8 (hydroxysteroid 17-beta dehydrogenase 8)
- IL10RB (interleukin 10 receptor subunit beta)
- INPP5A (inositol polyphosphate-5-phosphatase A)
- ITPKC (inositol-trisphosphate 3-kinase C)
- KIF3A (kinesin family member 3A)
- KLHL27 (kelch like family member 27)
- KLK6 (kallikrein related peptidase 6)
- LAMA5 (laminin subunit alpha 5)
- LIN37 (lin-37 DREAM MuvB core complex component)
- MACO1 (macoilin 1)
- MANSC1 (MANSC domain containing 1)
- MICB (MHC class I polypeptide-related sequence B)
- MMACHC (metabolism of cobalamin associated C)
- MPST (mercaptopyruvate sulfurtransferase)
- MRPL17 (mitochondrial ribosomal protein L17)
- NIT1 (nitrilase 1)
- NPY1R (neuropeptide Y receptor Y1)
- NT5C (5', 3'-nucleotidase, cytosolic)
- NUBPL (NUBP iron-sulfur cluster assembly factor, mitochondrial)
- PARP6 (poly(ADP-ribose) polymerase family member 6)
- PIGA (phosphatidylinositol glycan anchor biosynthesis class A)
- PIGH (phosphatidylinositol glycan anchor biosynthesis class H)
- PPCDC (phosphopantothenoylcysteine decarboxylase)
- PRKCH (protein kinase C eta)
- PRPF39 (pre-mRNA processing factor 39)
- PTCD2 (pentatricopeptide repeat domain 2)
- RBM6 (RNA binding motif protein 6)
- RPL23AP7 (ribosomal protein L23a pseudogene 7)
- RUFY2 (RUN and FYVE domain containing 2)
- SETD6 (SET domain containing 6, protein lysine methyltransferase)
- SEZ6L2 (seizure related 6 homolog like 2)
- SIRAL2 (SIR2 antiphage like 2)
- SIRT1 (sirtuin 1)
- SLC27A6 (solute carrier family 27 member 6)
- SLC35A5 (solute carrier family 35 member A5)
- SUZ12P1 (SUZ12 pseudogene 1)
- TBCCD1 (TBCC domain containing 1)
- TGFBRAP1 (transforming growth factor beta receptor associated protein 1)
- TM7SF3 (transmembrane 7 superfamily member 3)
- TMA16 (translation machinery associated 16 homolog)
- TMEM268 (transmembrane protein 268)
- TRAPPC2 (trafficking protein particle complex subunit 2)
- TRIM52 (tripartite motif containing 52)
- TRMT13 (tRNA methyltransferase 13)
- TTC17 (tetratricopeptide repeat domain 17)
- TTI1 (TELO2 interacting protein 1)
- UBIAD1 (UbiA prenyltransferase domain containing 1)
- USP5 (ubiquitin specific peptidase 5)
- USP6 (ubiquitin specific peptidase 6)
- YAP1 (Yes1 associated transcriptional regulator)
- ZFTA (zinc finger translocation associated)
- ZNF611 (zinc finger protein 611)
- ZNF85 (zinc finger protein 85)

Gene set: phentolamine-1138
